Organism: Homo sapiens
Source: Harmonizome dataset Tahoe Therapeutics Tahoe 100M Perturbation Atlas
Set type: drug perturbation
Association: gene-drug perturbation associations by differential expression of gene following drug perturbation
Measurement: gene expression by RNA-seq

Increased expression (100):
- HSP90AB1 (heat shock protein 90 alpha family class B member 1)
- PCBP2 (poly(rC) binding protein 2)
- RBM39 (RNA binding motif protein 39)
- GOLGA4 (golgin A4)
- HSP90B1 (heat shock protein 90 beta family member 1)
- RPL4 (ribosomal protein L4)
- IGFBP3 (insulin like growth factor binding protein 3)
- NAMPT (nicotinamide phosphoribosyltransferase)
- RPS2 (ribosomal protein S2)
- EEF2 (eukaryotic translation elongation factor 2)
- HNRNPC (heterogeneous nuclear ribonucleoprotein C)
- EZR (ezrin)
- PPP1R15A (protein phosphatase 1 regulatory subunit 15A)
- HNRNPA1 (heterogeneous nuclear ribonucleoprotein A1)
- OGA (O-GlcNAcase)
- APLP2 (amyloid beta precursor like protein 2)
- SET (SET nuclear proto-oncogene)
- FHIP1A (FHF complex subunit HOOK interacting protein 1A)
- UBR5 (ubiquitin protein ligase E3 component n-recognin 5)
- COPA (coat protein complex I subunit alpha)
- PRRC2C (proline rich coiled-coil 2C)
- ABL2 (ABL proto-oncogene 2, non-receptor tyrosine kinase)
- FAM13A (family with sequence similarity 13 member A)
- KDM2A (lysine demethylase 2A)
- NPM1 (nucleophosmin 1)
- UBA6 (ubiquitin like modifier activating enzyme 6)
- JUN (Jun proto-oncogene, AP-1 transcription factor subunit)
- HNRNPDL (heterogeneous nuclear ribonucleoprotein D like)
- SYAP1 (synapse associated protein 1)
- DNAJC5 (DnaJ heat shock protein family (Hsp40) member C5)
- SPAG9 (sperm associated antigen 9)
- HELZ (helicase with zinc finger)
- DYRK1A (dual specificity tyrosine phosphorylation regulated kinase 1A)
- ARIH1 (ariadne RBR E3 ubiquitin protein ligase 1)
- MCL1 (MCL1 apoptosis regulator, BCL2 family member)
- DSCAM (DS cell adhesion molecule)
- KMT2C (lysine methyltransferase 2C)
- BHLHE40 (basic helix-loop-helix family member e40)
- FTH1 (ferritin heavy chain 1)
- P4HB (prolyl 4-hydroxylase subunit beta)
- FOSB (FosB proto-oncogene, AP-1 transcription factor subunit)
- FOS (Fos proto-oncogene, AP-1 transcription factor subunit)
- CNOT2 (CCR4-NOT transcription complex subunit 2)
- RBPJ (recombination signal binding protein for immunoglobulin kappa J region)
- DDIT3 (DNA damage inducible transcript 3)
- UBC (ubiquitin C)
- RSRC2 (arginine and serine rich coiled-coil 2)
- AKAP9 (A-kinase anchoring protein 9)
- SRP54 (signal recognition particle 54)
- SF3B1 (splicing factor 3b subunit 1)
- UBR4 (ubiquitin protein ligase E3 component n-recognin 4)
- ANXA1 (annexin A1)
- GDI2 (GDP dissociation inhibitor 2)
- ZNF292 (zinc finger protein 292)
- GIGYF2 (GRB10 interacting GYF protein 2)
- YWHAG (tyrosine 3-monooxygenase/tryptophan 5-monooxygenase activation protein gamma)
- ATP13A3 (ATPase 13A3)
- EIF3B (eukaryotic translation initiation factor 3 subunit B)
- NFE2L1 (NFE2 like bZIP transcription factor 1)
- YBX1 (Y-box binding protein 1)
- RPS18 (ribosomal protein S18)
- EIF4H (eukaryotic translation initiation factor 4H)
- HSPD1 (heat shock protein family D (Hsp60) member 1)
- CSNK1A1 (casein kinase 1 alpha 1)
- USP37 (ubiquitin specific peptidase 37)
- XPO1 (exportin 1)
- TBC1D15 (TBC1 domain family member 15)
- TPR (translocated promoter region, nuclear basket protein)
- GLS2 (glutaminase 2)
- YTHDC1 (YTH N6-methyladenosine RNA binding protein C1)
- BCLAF1 (BCL2 associated transcription factor 1)
- ERRFI1 (ERBB receptor feedback inhibitor 1)
- SEC24A (SEC24 homolog A, COPII component)
- RAB8B (RAB8B, member RAS oncogene family)
- SRRM2 (serine/arginine repetitive matrix 2)
- ANKRD11 (ankyrin repeat domain 11)
- WAC (WW domain containing adaptor with coiled-coil)
- ZFP36L1 (ZFP36 like 1 zinc finger CCCH-type)
- PDK3 (pyruvate dehydrogenase kinase 3)
- RAB7A (RAB7A, member RAS oncogene family)
- MIDEAS (mitotic deacetylase associated SANT domain protein)
- EIF3A (eukaryotic translation initiation factor 3 subunit A)
- DHX40 (DEAH-box helicase 40)
- SREK1 (splicing regulatory glutamic acid and lysine rich protein 1)
- CTNNA1 (catenin alpha 1)
- RAB5A (RAB5A, member RAS oncogene family)
- CTNND1 (catenin delta 1)
- RUNX2 (RUNX family transcription factor 2)
- MYH9 (myosin heavy chain 9)
- TRIO (trio Rho guanine nucleotide exchange factor)
- PABPC1 (poly(A) binding protein cytoplasmic 1)
- RBM33 (RNA binding motif protein 33)
- NUP58 (nucleoporin 58)
- NOP58 (NOP58 ribonucleoprotein)
- LUC7L3 (LUC7 like 3 pre-mRNA splicing factor)
- RPL3 (ribosomal protein L3)
- RCOR1 (REST corepressor 1)
- ANP32B (acidic nuclear phosphoprotein 32 family member B)
- DDIT4 (DNA damage inducible transcript 4)
- PSMD14 (proteasome 26S subunit, non-ATPase 14)

Decreased expression (100):
GAPDH TMSB10 VIM MT2A CXCL8 FN1 ITGA2 TFPI2 STC1 CDH13 NDRG1 HIF1A PDE4D CD44 CDCP1 RPLP1 PITPNC1 HMGA2 APBB2 RPL35A ANTXR2 TPT1 FTL RPS24 RPS21
CAMK1D GLCCI1 IER3 RPS29 NRP1 RPL32 S100A10 ITPR1 MAGI2 TM4SF1 ARHGAP5 COXFA4L3 TIMP1 RPL34 MTSS1 EFNA5 GPRC5A ZBTB20 FAM20C ATXN1 NPC1 RPL31 DPYD HMGA1 RPS19
RPLP0 RPLP2 RPL11 PGK1 NHS EXT1 SYT1 LOXL2 BTG1 SCD RBMS3 RPS23 LDHA PHLDA1 RPL38 HLA-B AGAP1 SAMD9 SRGAP1 RAP1B HSPA5 RPS25 PSD3 VDAC1 RPS13
RPS11 SDK1 CD55 PKM NCOA7 OXR1 S100A6 PYGL NRG1 RPS15 AHNAK MACF1 RPL7A LMAN1 LGALS1 RPL28 CCNI MAML3 IFIH1 RPL19 BMAL2 PARD3 GNGT1 USP34 RAB1A

Set: Nafamostat (mesylate)_NCI-H1792
Nafamostat (mesylate) perturbation in NCI-H1792 cell line (Tahoe Therapeutics)
